# Myelodysplastic Syndrome Nup98-Hoxd13 Nhd13 GSE66264 1

Organism: Mus musculus
Source: Enrichr library RNAseq Automatic GEO Signatures Mouse
Set type: genes differentially expressed between conditions of a GEO RNA-seq study

Up-regulated or higher (250):
Hes1, Hspd1, Hoxa2, Rrp9, Shmt2, Hoxa5, Stfa2, Mettl8, Atg2b, Ppp2r1b, Hoxc6, Tmem131, Hif3a, Atp7b, Hoxa10, Ube2o, Rnf8, Abcf1, Cct7, Nol6, Ddx51, Ccnd1, Bop1, Grwd1, E2f4,
Ap1ar, Prmt7, Nefh, Tfr2, Dach2, Glrx5, Cdc34, Cad, Reep6, Oas1g, Oas2, Pwp2, Tmem47, Xlr4c, Ago2, Aatf, Rgs10, RP23-62O7.9, Hgh1, Snrnp200, Vars1, Tpcn1, Hoxa3, Nop2, Prmt2ip,
Hoxd4, Hoxc4, Spire1, Csta2, Wdr4, Polr1b, Ankrd52, Aars1, Prdm16, Mars1, Ascc3, Reps2, Mars2, BC052040, Ifi27, Mgat4c, Tent5c, Isyna1, Dnaja3, Dnaaf5, Rcor1, Znrd2, Hoxb8, Tcf4, Slc16a1,
Hoxd8, Ap2a1, Eif3d, Gm28308, F2r, Adrm1, Urb1, Nsun5, Gars1, Rnf126, Eef1e1, Igf2bp3, Slc14a1, Xlr4a, Pitpnm2, Dcaf1, Gm12978, Oas1a, Hoxc5, Ly6g5b, Gjb2, Wdr18, Klhl4, Zfp598, Cherp,
Ankrd26, Klhdc3, Kif3a, Gga2, Hoxa6, Lgals9, Pgp, Hoxa7, Usp10, Eif2b1, Sf3b4, Podxl, Bag2, Steap3, Brd10, Hoxb6, Aldh18a1, Zfpm1, Armc6, Crip2, Pom121, Mecom, Stfa1, Dsp, Tomm40,
Eya4, Heatr3, Hoxa9, Eya1, Lpcat3, Ttll12, Epha3, Gse1, Pfas, Ehd3, Hcfc1, Liph, Myo18b, Hyal2, Lipg, NAT6, Brix1, Susd2, Klf1, Ddx21, Hectd4, BC117090, Glo1, Pdcd11, Rbm38,
Jcad, Noc4l, Tars3, Usp50, Fnip2, Hoxb7, Rps27a-ps2, Zfpm2, Adk, Ifrd2, Ddx24, Hsph1, 5730596B20Rik, Cnn3, Josd1, Sowaha, Gm45062, P2ry1, Piezo1, Rmdn3, Map4k5, Susd5, Mrto4, Marchf3, Oasl1,
Trnt1, Mab21l2, Cpox, Tbrg4, Otub2, Dqx1, Ddx27, Rnf213, Hoxb3, Pus1, Slc45a4, Ubxn2a, Hk1, Lrba, Sh2d1b1, Bysl, Slc31a1, Psmd3, Slc7a5, Epdr1, Ppm1g, BC100530, L2hgdh, Mt1, Sfrp4,
Xlr4b, Taf5l, Pbx3, Traf4, Eps8l3, Rcc2, Nrarp, Mospd3, Clstn1, Dhx37, Clstn3, Slc7a1, Enpp1, Sympk, Ipo4, Dennd2b, Dtwd1, Lin28b, Dhcr7, Tchp, Hoxc8, Adgrl1, Tlcd4, Usp24, Pgm5,
Sumf2, Ccdc86, Cep164, Cimap1b, Khsrp, Acap3, Gcn1, Chl1, Carm1, Gsta4, Nolc1, Ubqln4, Plin2, Pnpo, Mybl2, Ahctf1, Rbm19, Pabpc4, Mt2, Neo1, 6030468B19Rik, Rrp12, Hnf4a, Agrn, Gm9892

Down-regulated or lower (250):
Dync2li1, Sulf2, Capn2, Ighg2b, Tspan3, Jag1, Niban2, Epb41l4b, Vcam1, Arhgef28, Clu, Cttn, Clec7a, Antxr2, Sowahc, Irf8, Xdh, BC064078, Snx10, Map7, Rasa4, Ap1s2, Haao, Adgrl4, Phka1,
Shtn1, Anxa5, F5, Ugt8a, Abcb1b, Gcnt2, Lzts2, Slc25a45, Ass1, Gm2163, Bmpr1a, Mpeg1, Zfp992, Pip4p1, Themis2, AC149090.1, Cd180, Lipo3, Flt3, Ifitm2, Cd74, Maged1, Asah1, C1qtnf6, Pros1,
Slc18a2, Tgfbi, Ctss, Ndrg1, Cmtm3, S100a10, Stxbp6, Emid1, Slfn9, Nxpe1-ps, Tnfsf13, Btla, Btbd3, Sestd1, Dglucy, Retreg1, Psap, Fnbp1l, Tes, Slc12a6, Il3ra, Cd53, Igha, Frmd4b, Orm1,
Dock1, Rnf217, Tie1, Ppfia4, Zfp608, Drc7, Fmnl2, Nav1, Hnmt, Itga2b, Abca9, Pld4, Camk2d, Nrg1, Ms4a6b, S100a6, Cd300lg, Tasl, Mmrn1, Mndal, H2-Ab1, Ifi205, Septin10, Fkbp9, P2rx4,
Fzd4, Olfm4, Camk2a, Cfp, Hlf, Ms4a6c, Hpse, Anxa2, Ighm, Rnase12, Psmb8, Galc, Il1rl2, Arhgap32, Cd22, Cpa3, Epsti1, Ppic, Ltbp3, Scarf1, Fcer1a, Ccdc158, Cx3cr1, Gpc4, Tfpi,
Tanc1, Scamp5, Eml5, Ccdc88a, Dpp4, Itm2c, Sh3pxd2b, Il6ra, Rgs2, Gspt2, Zeb2, Milr1, Dhrs7, Septin6, Slc30a4, Tslp, Clec10a, Selplg, Rbm47, Plxnb2, Ugdh, Rhobtb3, Dmc1, Synpo2, Pbx1,
Itgb5, Basp1, Serpinf1, Gm5859, Acp3, Rps4l, Eif4e3, Msl3l2, Cox6a2, 4930447C04Rik, 9030619P08Rik, Cavin2, Gng2, Bex6, Akr1c13, Gpr171, Rnf150, Coro2a, Sox4, Gm3883, Tpm4, Tmem141, Peg12, Pkib, P2rx7,
Ahnak, Tex15, Homer2, Amotl2, Tceal8, Rnf17, Lrig3, Slc35d3, Lpar6, Prg3, Ugt1a7c, Bmpr2, Trem2, Plekha8, Tbxas1, Sesn3, Map4k4, Ms4a2, Il6st, Gm10600, Tpd52, Ypel2, Klf4, Mcpt8, Cdc42bpb,
Tbc1d4, Myadm, Galnt6, 9930111J21Rik2, Tmem176b, Smo, Il16, Csf1r, Sdc2, Gdf3, Il11ra1, Oxct1, Cc2d2a, Spp1, Peli2, Afdn, Chn2, Il10ra, Cd34, Epx, Ear2, 1700025G04Rik, Ccr2, Clec5a, Eps8,
Ifi209, Tmsb10, Aff2, H2-DMa, Nrp1, Runx2, H2-DMb1, Clec2d, Ms4a4c, Kctd12, Vim, Lysmd2, Meis1, Cd27, Irf5, Ptpdc1, Pkd2, Ptger3, Rnf13, Ifi203, Pisd, Tnfsf10, Glipr1, Cst3, H2-Aa

Study: GSE66264
